Organism: Homo sapiens
Source: Harmonizome dataset Tahoe Therapeutics Tahoe 100M Perturbation Atlas
Set type: drug perturbation
Association: gene-drug perturbation associations by differential expression of gene following drug perturbation
Measurement: gene expression by RNA-seq

Increased expression (100):
- LSAMP (limbic system associated membrane protein)
- NALF1 (NALCN channel auxiliary factor 1)
- RNF213 (ring finger protein 213)
- EEF2 (eukaryotic translation elongation factor 2)
- PDE10A (phosphodiesterase 10A)
- MSI2 (musashi RNA binding protein 2)
- MYCN (MYCN proto-oncogene, bHLH transcription factor)
- TRIB2 (tribbles pseudokinase 2)
- P4HB (prolyl 4-hydroxylase subunit beta)
- PTPRD (protein tyrosine phosphatase receptor type D)
- PLPP1 (phospholipid phosphatase 1)
- RAD51B (RAD51 paralog B)
- NPAS2 (neuronal PAS domain protein 2)
- COL4A2 (collagen type IV alpha 2 chain)
- ACTG1 (actin gamma 1)
- SRRM2 (serine/arginine repetitive matrix 2)
- HSPA5 (heat shock protein family A (Hsp70) member 5)
- FAM107B (family with sequence similarity 107 member B)
- LRFN5 (leucine rich repeat and fibronectin type III domain containing 5)
- IGFBP3 (insulin like growth factor binding protein 3)
- PACS1 (phosphofurin acidic cluster sorting protein 1)
- IMMP2L (inner mitochondrial membrane peptidase subunit 2)
- AOPEP (aminopeptidase O (putative))
- RERE (arginine-glutamic acid dipeptide repeats)
- IGF1R (insulin like growth factor 1 receptor)
- GSE1 (Gse1 coiled-coil protein)
- PTPRG (protein tyrosine phosphatase receptor type G)
- FTH1 (ferritin heavy chain 1)
- PLCB1 (phospholipase C beta 1)
- SLC38A2 (solute carrier family 38 member 2)
- YWHAE (tyrosine 3-monooxygenase/tryptophan 5-monooxygenase activation protein epsilon)
- DLC1 (DLC1 Rho GTPase activating protein)
- CDH10 (cadherin 10)
- CALR (calreticulin)
- RASSF8 (Ras association domain family member 8)
- ARID1B (AT-rich interaction domain 1B)
- NME2 (NME/NM23 nucleoside diphosphate kinase 2)
- DTNA (dystrobrevin alpha)
- COL4A5 (collagen type IV alpha 5 chain)
- TCF7L2 (transcription factor 7 like 2)
- PCBP3 (poly(rC) binding protein 3)
- SMURF2 (SMAD specific E3 ubiquitin protein ligase 2)
- RBMS3 (RNA binding motif single stranded interacting protein 3)
- MTAP (methylthioadenosine phosphorylase)
- GPRC5A (G protein-coupled receptor class C group 5 member A)
- LUC7L2 (LUC7 like 2, pre-mRNA splicing factor)
- TULP4 (TUB like protein 4)
- EIF4A3 (eukaryotic translation initiation factor 4A3)
- COL3A1 (collagen type III alpha 1 chain)
- RPLP0 (ribosomal protein lateral stalk subunit P0)
- RPL31 (ribosomal protein L31)
- ARHGAP42 (Rho GTPase activating protein 42)
- ST6GALNAC3 (ST6 N-acetylgalactosaminide alpha-2,6-sialyltransferase 3)
- TENM4 (teneurin transmembrane protein 4)
- FN1 (fibronectin 1)
- DNM3 (dynamin 3)
- AFF3 (ALF transcription elongation factor 3)
- THSD7A (thrombospondin type 1 domain containing 7A)
- CNTN4 (contactin 4)
- CENPP (centromere protein P)
- CSDE1 (cold shock domain containing E1)
- CACNA2D1 (calcium voltage-gated channel auxiliary subunit alpha2delta 1)
- FHIT (fragile histidine triad diadenosine triphosphatase)
- ZNF609 (zinc finger protein 609)
- CACNB2 (calcium voltage-gated channel auxiliary subunit beta 2)
- THSD4 (thrombospondin type 1 domain containing 4)
- TBC1D4 (TBC1 domain family member 4)
- ROBO2 (roundabout guidance receptor 2)
- CPED1 (cadherin like and PC-esterase domain containing 1)
- GAB2 (GRB2 associated binding protein 2)
- TRPA1 (transient receptor potential cation channel subfamily A member 1)
- PTPRK (protein tyrosine phosphatase receptor type K)
- DDX42 (DEAD-box helicase 42)
- RPL34 (ribosomal protein L34)
- ARHGAP24 (Rho GTPase activating protein 24)
- RPL36A (ribosomal protein L36a)
- TGFB1 (transforming growth factor beta 1)
- CTSB (cathepsin B)
- AHNAK (AHNAK nucleoprotein)
- RNF144A (ring finger protein 144A)
- PDGFRB (platelet derived growth factor receptor beta)
- MACROD1 (mono-ADP ribosylhydrolase 1)
- NUMA1 (nuclear mitotic apparatus protein 1)
- VAV2 (vav guanine nucleotide exchange factor 2)
- LGALS3BP (galectin 3 binding protein)
- TNFRSF19 (TNF receptor superfamily member 19)
- PLAGL1 (PLAG1 like zinc finger 1)
- MTHFD1L (methylenetetrahydrofolate dehydrogenase (NADP+ dependent) 1 like)
- NEDD4L (NEDD4 like E3 ubiquitin protein ligase)
- LAMC1 (laminin subunit gamma 1)
- HDAC4 (histone deacetylase 4)
- RBM39 (RNA binding motif protein 39)
- RPL13A (ribosomal protein L13a)
- SMAD6 (SMAD family member 6)
- CALU (calumenin)
- CEMIP2 (cell migration inducing hyaluronidase 2)
- PRSS12 (serine protease 12)
- SIK2 (salt inducible kinase 2)
- WAPL (WAPL cohesin release factor)
- TEAD1 (TEA domain transcription factor 1)

Decreased expression (100):
DDX1 IGF2 FMN1 GBE1 PTMA CLTC LUC7L3 GOLGA4 NFAT5 ITPRID2 TLE4 GLG1 SBF2 NAP1L1 PRRC2C CDC42BPA HNRNPDL RPL38 LPIN1 PCM1 PARD3 AKAP12 DSCAM ASH1L ENAH
RTN4 OGA AP3B1 DST ZNF292 PAPOLA PCBP2 PIAS1 MEIS2 ERBIN RPL37A HSP90AB1 ACSL3 ZC3H11A PHF21A LRPPRC TMF1 RPS2 TPR HSP90B1 TOR1AIP2 AHCTF1 CALM2 CEP350 NPEPPS
NEK7 XPO1 ITGB1 ERC2 TMSB10 TENT5A NIPBL SQSTM1 SOS1 ATP2B1 GOLGB1 AHR ZFAND3 MBTD1 ZMYM2 NPM1 PLCB4 COG6 RBM33 MXI1 PIBF1 KDM3A PICALM FBXL20 ASPM
RC3H1 HERC4 MYO9A AP2B1 ARIH1 GAPDH VCL ATOSA IARS2 PEAK1 FKBP1A NBEA SETD5 RPL12 NFKBIZ NKTR BPTF TAS2R14 PDE8A ARHGAP32 SF3B3 WDR43 NUP153 HMGB2 SSH1

Gene set: Adenine_CHP-212
Adenine perturbation in CHP-212 cell line (Tahoe Therapeutics)
